Gene set: BRD-K44480322
Species: Homo sapiens
Database: Harmonizome dataset LINCS L1000 CMAP Chemical Perturbation Consensus Signatures
Set type: small molecule perturbation
Association: gene-small molecule associations by differential expression of gene following small molecule perturbation
Measurement: gene expression by L1000 assay

Increased expression (60):
CDX2, RPLP1, TTC23, AGPAT4, VSIG4, ACBD4, NGRN, CACNA1H, SSTR2, HAND2, KIR2DS4, ANO2, RPL17, TSEN2, ZDHHC6, RPL28, CALHM2, SORBS3, MPDZ, GNB3, JAM2, GRIK5, NXPH3, PRELP, BEST2,
LINC03124, LRRC19, ARHGDIB, CRB1, FBXL7, CRMP1, PCLO, SOX21, C1QA, CAMKV, YIF1B, CCDC181, MN1, PNLIPRP2, COL17A1, CCNI, RPGRIP1L, XPNPEP2, HRH3, PPM1E, KIAA0753, GDPD2, AMZ2, NAT2, RPS24,
TUBAL3, GOLPH3L, PSORS1C1, GCNT4, PDE2A, RPS15A, ZG16, GPM6A, POF1B, UNC5B

Decreased expression (49):
TIMELESS, CCT2, NFE2, DNAJC9, DRAP1, RRP12, ANXA7, FRS2, ZP2, SYNGR3, CPPED1, HSPA8, SLC9A7, ARHGAP24, NPTXR, DNMT1, LRRC41, RNF41, CXCR1, STAT5B, MRE11, TUBB1, NIPAL3, MDM2, WDR55,
ITPK1, FADS3, TBC1D31, NUDT13, KRI1, ANKMY1, MAP3K1, PAICS, KLF1, SH2D3C, FRAT2, CCR7, HSPA1L, FIBP, TRPV2, RCBTB1, ADGRE3, HIVEP2, VCL, CPT1A, MEF2C, CLEC2D, SIRPB1, PGD
